Perturb_7243_KD_CNOT1_SRP285534
Homo sapiens, Harmonizome dataset PerturbAtlas Signatures of Differentially Expressed Genes for Gene Perturbations

KD perturbation targeting CNOT1 in HEK293T cell line (Study accession: SRP285534) (PerturbAtlas)

Set type: gene perturbation
Association: gene-gene perturbation associations by differential expression of gene A following perturbation of gene B
Measurement: gene expression by RNA-seq

Increased expression (100):
- HSD17B1 (hydroxysteroid 17-beta dehydrogenase 1)
- NMT2 (N-myristoyltransferase 2)
- ICAM3 (intercellular adhesion molecule 3)
- CYB561D2 (cytochrome b561 family member D2)
- MYC (MYC proto-oncogene, bHLH transcription factor)
- ZNF224 (zinc finger protein 224)
- ERCC4 (ERCC excision repair 4, endonuclease catalytic subunit)
- CENPT (centromere protein T)
- SPC24 (SPC24 component of NDC80 kinetochore complex)
- MTRR (5-methyltetrahydrofolate-homocysteine methyltransferase reductase)
- GLOD4 (glyoxalase domain containing 4)
- HSPA1A (heat shock protein family A (Hsp70) member 1A)
- SARM1 (sterile alpha and TIR motif containing 1)
- SRRD (SRR1 domain containing)
- ALPK1 (alpha kinase 1)
- METTL25 (methyltransferase like 25)
- FKBP15 (FKBP prolyl isomerase family member 15)
- KIAA0586 (KIAA0586)
- FGF2 (fibroblast growth factor 2)
- C1orf122 (chromosome 1 open reading frame 122)
- ZNF593OS (ZNF593 opposite strand)
- ARHGEF38 (Rho guanine nucleotide exchange factor 38)
- LONP2 (lon peptidase 2, peroxisomal)
- CIRBP (cold inducible RNA binding protein)
- SCLT1 (sodium channel and clathrin linker 1)
- EIF2AK2 (eukaryotic translation initiation factor 2 alpha kinase 2)
- HEATR4 (HEAT repeat containing 4)
- CEBPZOS (CEBPZ opposite strand)
- UBE2E1 (ubiquitin conjugating enzyme E2 E1)
- MAK16 (MAK16 homolog)
- HPS4 (HPS4 biogenesis of lysosomal organelles complex 3 subunit 2)
- RFXANK (regulatory factor X associated ankyrin containing protein)
- BAG2 (BAG cochaperone 2)
- GFAP (glial fibrillary acidic protein)
- MITD1 (microtubule interacting and trafficking domain containing 1)
- BCCIP (BRCA2 and CDKN1A interacting protein)
- TFIP11 (tuftelin interacting protein 11)
- PSMC3IP (PSMC3 interacting protein)
- FAM117A (family with sequence similarity 117 member A)
- SLC25A21 (solute carrier family 25 member 21)
- GPN3 (GPN-loop GTPase 3)
- SNRNP35 (small nuclear ribonucleoprotein U11/U12 subunit 35)
- ARL10 (ARF like GTPase 10)
- SPATA9 (spermatogenesis associated 9)
- BRD2 (bromodomain containing 2)
- SLC4A1AP (solute carrier family 4 member 1 adaptor protein)
- GPR37L1 (G protein-coupled receptor 37 like 1)
- MPDU1 (mannose-P-dolichol utilization defect 1)
- MMP21 (matrix metallopeptidase 21)
- NEK8 (NIMA related kinase 8)
- NUDC (nuclear distribution C, dynein complex regulator)
- THRA (thyroid hormone receptor alpha)
- ELP4 (elongator acetyltransferase complex subunit 4)
- CENPP (centromere protein P)
- ATF5 (activating transcription factor 5)
- VCF1 (VCP nuclear cofactor family member 1)
- TMEM263 (transmembrane protein 263)
- LINS1 (lines homolog 1)
- WDR43 (WD repeat domain 43)
- BRIX1 (biogenesis of ribosomes BRX1)
- RPS27A (ribosomal protein S27a)
- UTP15 (UTP15 small subunit processome component)
- SNAP47 (synaptosome associated protein 47)
- TMEM120B (transmembrane protein 120B)
- PFKFB2 (6-phosphofructo-2-kinase/fructose-2,6-biphosphatase 2)
- ACIN1 (apoptotic chromatin condensation inducer 1)
- ENDOG (endonuclease G)
- KRT17 (keratin 17)
- ATG9B (autophagy related 9B)
- TTI2 (TELO2 interacting protein 2)
- ERCC1 (ERCC excision repair 1, endonuclease non-catalytic subunit)
- SLC30A1 (solute carrier family 30 member 1)
- TMEM184A (transmembrane protein 184A)
- ATP8B4 (ATPase phospholipid transporting 8B4 (putative))
- SLC38A2 (solute carrier family 38 member 2)
- NCAPH2 (non-SMC condensin II complex subunit H2)
- ZBTB11 (zinc finger and BTB domain containing 11)
- COG5 (component of oligomeric golgi complex 5)
- IGF2BP3 (insulin like growth factor 2 mRNA binding protein 3)
- EXOC3 (exocyst complex component 3)
- DCBLD1 (discoidin, CUB and LCCL domain containing 1)
- NPC1 (NPC intracellular cholesterol transporter 1)
- LAMTOR4 (late endosomal/lysosomal adaptor, MAPK and MTOR activator 4)
- PRCC (proline rich mitotic checkpoint control factor)
- POMGNT1 (protein O-linked mannose N-acetylglucosaminyltransferase 1 (beta 1,2-))
- ZNFX1 (zinc finger NFX1-type containing 1)
- USP10 (ubiquitin specific peptidase 10)
- UBE2A (ubiquitin conjugating enzyme E2 A)
- NUDT6 (nudix hydrolase 6)
- PPRC1 (PPARG related coactivator 1)
- IFT22 (intraflagellar transport 22)
- LNX1 (ligand of numb-protein X 1)
- CRKL (CRK like proto-oncogene, adaptor protein)
- BUD23 (BUD23 rRNA methyltransferase and ribosome maturation factor)
- TREH (trehalase)
- CXCR5 (C-X-C motif chemokine receptor 5)
- ITGAE (integrin subunit alpha E)
- MOCS2 (molybdenum cofactor synthesis 2)
- C1orf56 (chromosome 1 open reading frame 56)
- KCNE2 (potassium voltage-gated channel subfamily E regulatory subunit 2)

Decreased expression (100):
- SETD6 (SET domain containing 6, protein lysine methyltransferase)
- FEZ2 (fasciculation and elongation protein zeta 2)
- ADAT2 (adenosine deaminase tRNA specific 2)
- STAB1 (stabilin 1)
- TTC19 (tetratricopeptide repeat domain 19)
- CCNC (cyclin C)
- PRKAR2B (protein kinase cAMP-dependent type II regulatory subunit beta)
- RBPMS (RNA binding protein, mRNA processing factor)
- PLS3 (plastin 3)
- GCC1 (GRIP and coiled-coil domain containing 1)
- MIGA1 (mitoguardin 1)
- PLXNC1 (plexin C1)
- PPP6R2 (protein phosphatase 6 regulatory subunit 2)
- CENPV (centromere protein V)
- LRRC75A (leucine rich repeat containing 75A)
- PEX5L (peroxisomal biogenesis factor 5 like)
- MBL2 (mannose binding lectin 2)
- RNF32 (ring finger protein 32)
- AP5Z1 (adaptor related protein complex 5 subunit zeta 1)
- GALNT11 (polypeptide N-acetylgalactosaminyltransferase 11)
- CCDC28B (coiled-coil domain containing 28B)
- SLC7A10 (solute carrier family 7 member 10)
- SGPP2 (sphingosine-1-phosphate phosphatase 2)
- AP1G2 (adaptor related protein complex 1 subunit gamma 2)
- SDCBP (syndecan binding protein)
- SETD7 (SET domain containing 7, histone lysine methyltransferase)
- BOC (BOC cell adhesion associated, oncogene regulated)
- HBP1 (HMG-box transcription factor 1)
- RTRAF (RNA transcription, translation and transport factor)
- MCMDC2 (minichromosome maintenance domain containing 2)
- ARG2 (arginase 2)
- MYL5 (myosin light chain 5)
- AGBL5 (AGBL carboxypeptidase 5)
- MXD3 (MAX dimerization protein 3)
- C5orf63 (chromosome 5 open reading frame 63)
- ZNF546 (zinc finger protein 546)
- ZBTB37 (zinc finger and BTB domain containing 37)
- CDHR5 (cadherin related family member 5)
- SLC16A4 (solute carrier family 16 member 4)
- RGL4 (ral guanine nucleotide dissociation stimulator like 4)
- TGFB3 (transforming growth factor beta 3)
- USP49 (ubiquitin specific peptidase 49)
- ZC2HC1C (zinc finger C2HC-type containing 1C)
- MMP24 (matrix metallopeptidase 24)
- HEXIM1 (HEXIM P-TEFb complex subunit 1)
- RABGEF1 (RAB guanine nucleotide exchange factor 1)
- HYI (hydroxypyruvate isomerase (putative))
- NOSTRIN (nitric oxide synthase trafficking)
- APLP2 (amyloid beta precursor like protein 2)
- TXLNA (taxilin alpha)
- LAMC1 (laminin subunit gamma 1)
- RAB24 (RAB24, member RAS oncogene family)
- RASGRP1 (RAS guanyl releasing protein 1)
- LIPI (lipase I)
- FAM184B (family with sequence similarity 184 member B)
- SMYD2 (SET and MYND domain containing 2)
- DUSP16 (dual specificity phosphatase 16)
- MMRN2 (multimerin 2)
- SLC46A1 (solute carrier family 46 member 1)
- BEST1 (bestrophin 1)
- PDE5A (phosphodiesterase 5A)
- GRIN2C (glutamate ionotropic receptor NMDA type subunit 2C)
- ZNF101 (zinc finger protein 101)
- STK24 (serine/threonine kinase 24)
- FBXO25 (F-box protein 25)
- TNC (tenascin C)
- COLGALT2 (collagen beta(1-O)galactosyltransferase 2)
- JAK1 (Janus kinase 1)
- PCF11 (PCF11 cleavage and polyadenylation factor subunit)
- RMND5B (required for meiotic nuclear division 5 homolog B)
- PRICKLE1 (prickle planar cell polarity protein 1)
- MASP2 (MBL associated serine protease 2)
- TM6SF1 (transmembrane 6 superfamily member 1)
- KCTD18 (potassium channel tetramerization domain containing 18)
- CNOT7 (CCR4-NOT transcription complex subunit 7)
- LGR5 (leucine rich repeat containing G protein-coupled receptor 5)
- PAX6 (paired box 6)
- SMURF1 (SMAD specific E3 ubiquitin protein ligase 1)
- KDM3A (lysine demethylase 3A)
- PTOV1 (PTOV1 extended AT-hook containing adaptor protein)
- TRMT13 (tRNA methyltransferase 13)
- AKAP19 (A-kinase anchoring protein 19)
- RHOQ (ras homolog family member Q)
- LRCH4 (leucine rich repeats and calponin homology domain containing 4)
- COA5 (cytochrome c oxidase assembly factor 5)
- TTBK2 (tau tubulin kinase 2)
- NUMB (NUMB endocytic adaptor protein)
- ADCY5 (adenylate cyclase 5)
- XPA (XPA, DNA damage recognition and repair factor)
- POM121 (POM121 transmembrane nucleoporin)
- AGK (acylglycerol kinase)
- ZNF24 (zinc finger protein 24)
- SLC19A1 (solute carrier family 19 member 1)
- ZFP36L2 (ZFP36 like 2 zinc finger CCCH-type)
- ICA1L (islet cell autoantigen 1 like)
- SPATA21 (spermatogenesis associated 21)
- PGF (placental growth factor)
- PTPN14 (protein tyrosine phosphatase non-receptor type 14)
- SWAP70 (switching B cell complex subunit SWAP70)
- GSE1 (Gse1 coiled-coil protein)
